CPC006 SKMEL28 6H-auranofin-10.0
Homo sapiens, Enrichr library LINCS L1000 Chem Pert

Set type: genes differentially expressed after treatment with a drug or compound
Resource: https://clue.io/

Up-regulated or higher (64):
APMAP, H2AX, CARHSP1, PUF60, IER3IP1, HLF, ACOX1, ASS1, NR2F6, ARHGAP19, NPBWR2, HUNK, PMPCA, NPAS2, TMPRSS3, LRP3, TAF6, KRT31, HUS1, RGS9, KDM6A, CHCHD7, CD40, TOX4, LMX1B,
KDM4A, KBTBD11, KIF22, SQOR, AAGAB, ATP6V0A1, PNLIPRP2, CDC14B, KLHL20, PROM1, ITPK1, C11orf71, GM2A, NEU2, HFE, DRD1, SEC63, ITGB3, RARB, APOOL, EPS8, OGT, ZWINT, CLCNKB, MPP3,
PRKCI, KIF18B, TCP10L, PCLAF, PPIA, PMP22, NR4A3, TRAM2, ABR, ENPP1, ID4, ST3GAL6, CCR1, DTX2

Down-regulated or lower (71):
ATP9A CD6 ZNHIT6 CALR CCDC33 DDX18 DNAI2 IFNA2 DDR2 HOOK1 CHAT DCPS DEPDC1 CHL1 DAP ABLIM1 SMNDC1 CPS1 CEACAM5 CREBBP CCR9 ARPC2 ELK4 ATP2B1 ATP2B2
SPINK2 ARRB2 CA4 PLXNA1 REX1BD CA7 CEP164 CHD3 HADHB BABAM2 DCP1A HFE ATXN7L1 CFAP410 GATA4 EXT2 APRT ALDOA CASP1 GRIN1 TMCO1 ESR1 ERBB3 PIK3R4 ADAM23
MACROH2A1 RHOV HDAC6 IARS2 SESN1 ANKRA2 CCDC40 NGRN DSP HCG4 DENND3 FAM149B1 DNAL4 HSD17B11 CLEC1B ALDH9A1 CPS1-IT1 CCHCR1 ARFRP1 ADAMTS7 KAT6A
